# RBFOX2

Organism: Homo sapiens
Source: Harmonizome dataset LINCS L1000 CMAP CRISPR Knockout Consensus Signatures
Set type: gene perturbation
Association: gene-gene associations by differential expression of gene A following perturbation of gene B
Measurement: gene expression by L1000 assay

RNA binding protein, fox-1 homolog (C. elegans) 2. This gene is one of several human genes similar to the C. elegans gene Fox-1. This gene encodes an RNA binding protein that is thought to be a key regulator of alternative exon splicing in the nervous system and other cell types. The protein binds to a conserved UGCAUG element found downstream of many alternatively spliced exons and promotes inclusion of the alternative exon in mature transcripts. The protein also interacts with the estrogen receptor 1 transcription factor and regulates estrogen receptor 1 transcriptional activity. Multiple transcript variants encoding different isoforms have been found for this gene. [provided by RefSeq, Jul 2008] (NCBI Entrez Gene Database, 23543)

Increased expression (250):
RPS4Y1, CA2, GOLM1, AKAP12, COG7, DEFB1, IFI27, GRB7, NFATC3, MT1E, PTGER4, EIF1AY, PRPF4, WDR7, PEG10, CAMK2N1, C1orf115, RGS2, TJP2, PROM1, KDM5D, SLC75A1, FABP5, CST6, GATM,
BAMBI, SLC4A4, HERC5, AFF1, ABAT, ZCCHC2, IGFBP2, RHOF, CCNF, SERPINB2, CD93, SMURF2, ADIRF, CTSG, FXYD2, HBD, HSPA5, NPIPB3, IFIT1, B4GALT5, RRS1, IFIT5, EREG, RAD23B, RPP38,
CYP1A1, KDM3A, NDUFAB1, RNF138, ARG1, MYCN, SPEN, NETO2, MAOB, HAL, CTNNAL1, NEAT1, SYT17, KLK7, ARHGEF10, CSTA, UQCRQ, CCL17, FIS1, TRIM14, CPOX, INAVA, RFK, BCL2L1, DNAJC2,
BAZ1A, ALOX5AP, KBTBD11, SPRED2, AKAP8, PSTPIP2, LY75, POLR2A, KLK6, SLC1A1, CPT1A, DCLRE1C, H1-2, CXCL8, GLRX5, FSCN1, IL32, VWF, FAM162A, PIP5K1A, PDAP1, BAX, PLEKHB2, TARBP1, HILPDA,
KIF5C, DIAPH1, GALNT1, NPM3, LAMP5, GARS1, TM9SF3, RHOB, FLNA, SYT1, PLVAP, LETM1, EAF2, SRGN, NVL, RPL10, HOXB7, PFKL, AKAP9, CYB5A, CLEC11A, PFKP, PGAP3, ATP5MF, TCAF1,
TNFSF13B, NUDT4, KCTD12, PRSS8, KLF6, MT1F, SLC4A1, HMGA1, RGCC, DNAJC6, DDX60, IL17RB, MALL, ZIC1, GLUD1, CDH5, CDR2, PIK3CB, TYRP1, GPRC5A, KRT6A, CENPF, PAH, PCK1, BATF3,
NPDC1, S100A14, PLK1, BHMT2, CDK12, KLK8, KLK10, SRRM2, AOC1, LAMP3, DPYS, IARS1, BHMT, EXOSC9, TAF1D, SEPHS2, BOLA1, SPARCL1, CALML3, EHD4, RFX5, PHLPP1, RBM4, YTHDF1, COXFA4L2,
EIF5B, PODXL, H2AX, TRAF4, HTRA1, CYP4F3, RAB38, RPS26, DNAJC7, LIMA1, FAM3C, SPTAN1, PLXNA2, ELANE, DDX3Y, SYCP2, CAST, SLC16A1, PRTN3, WDR26, DDX42, SMG7, ACOT7, PCOLCE2, TARP,
RPIA, C7, KLHDC8A, HSD11B2, HGD, PI3, VAPA, TOP1, SORBS3, TAL1, SLC39A14, CCN3, PON2, TUBB6, JPT1, CLTB, TP53I3, RORA, PTPRO, ARFGEF1, KRT7, NCAPD3, HINT1, XPO7, CTSC,
RBM47, CEP135, AP3S1, CMAHP, MAGEB2, PKD1P1, CDH16, SH3YL1, PRPF18, MDK, NOP16, SNRK, SLBP, ZNHIT1, MCL1, MT1G, COLEC11, F13A1, FAM171A1, TBC1D31, MDC1, CD40, NOP14, NOS3, COX17

Decreased expression (249):
MMP7, FKBP14, TBX3, ID4, XIC, TMEM158, KRT19, AGR2, QPCT, MB, TXNIP, SEMA3C, DEPTOR, AMIGO2, SNAI2, IFITM1, TRPS1, PDZRN3, LGR5, DNAJB6, CPB1, NTS, HSPB8, BTBD3, OLFM4,
DLK1, NUPR1, MMP12, CEMIP, DIXDC1, ABHD6, LPIN1, ZSCAN18, PID1, GAS1, GYG2, SRD5A1, SERPINA1, MAGEA3, PCYOX1, MAFB, PLAT, CCDC92, PLXNC1, CASP1, INSIG1, CD55, DEFA5, KDELR3, MAP7,
TPST2, IRS1, WNT5A, GABRP, TNNC1, CTSZ, SCD, HEPH, TIMP3, ADAM28, DNASE2, STUB1, CNN1, ENPP1, SLC7A11, TRAF3IP2, IL7R, DACH1, IDO1, DENND2D, DCN, PLCB4, CYP4B1, CEBPB, FHL1,
AKR1C2, FABP7, TIA1, GNA11, PMP22, FILIP1L, NPY1R, AUTS2, LEF1, RTN2, FADS1, GSTM3, KCTD14, CACNA2D2, RGS13, IL33, ZMIZ1, ACTA1, PDGFD, IKZF1, OSBPL10, PIP, PDE4DIP, SYNC, GNA14,
ESR1, IL11, OLFM1, DMBT1, IL20RA, TNNT1, VNN1, GREM1, OGFRL1, SLC24A3, COL1A2, SIRT3, MYBPC2, XYLT1, GPNMB, CHST2, C11orf71, PIK3IP1, MFGE8, ISG20, ROBO1, EDNRB, ADGRG2, MYLK, SYNM,
TBC1D9, CCL20, CXCR4, PLCB3, HAS2, AKAP7, TNFAIP6, RBFOX2, CELSR1, AP1S2, MYBPC1, ADGRE5, FADS3, YBX3, HP, FEM1B, NLGN4X, DRAM1, FMO2, GRIA2, RARRES1, COL6A3, MAP3K7CL, ADORA2B, SCD5,
LUM, RHOBTB3, CYP1B1, SMARCA1, RRAGA, SH3BP4, TMEM260, SIRPA, NUDT11, DLX2, SLC25A13, SCAMP1, ST6GALNAC5, PDHX, RABAC1, FDX1, RHOQ, TNNI2, NINJ1, MATN2, NOTCH2, CD163, ARHGEF40, PAMR1, SFRP1,
PRRX1, ARMCX2, MME, MANSC1, ICMT, SQLE, POSTN, C4BPA, SOX11, VEGFC, ELF5, TMEM47, ARG2, KRCC1, PCSK1, MMP10, DNAJB2, PTPRG, WIPI1, FGF7, ACTC1, DDR2, DLX5, DOK5, ITPR3,
ACKR3, LPXN, CERK, CALCB, ADAMDEC1, RCBTB2, CASP10, CRISPLD2, PXDN, DHCR24, AKR1C1, ETS2, TRIOBP, MMP3, CALCA, NREP, CDC42EP4, MMP19, PI15, DYNC1I1, HSPB7, MIA, IFRD2, NSG1, HDDC2,
GPR161, ST6GALNAC2, GATA2, SDC2, KANK1, TPD52L1, LAMB3, RPS6KA5, GNG11, DEFA6, SKIC8, NR1H3, ITGA6, GBP1, CAPN6, GATA3, MBOAT7, MOXD1, EDIL3, TGFBI, VLDLR, GRP, MYL2, ABCA1

Link: https://ncbi.nlm.nih.gov/gene/23543
